# HEY2 KO MOUSE GSE6526 CREEDSID GENE 1508 UP

Organism: Mus musculus (genes given as human orthologs)
Source: ChEA3 benchmark signatures
Content: genes that go up after a single transcription factor is knocked out, knocked down or overexpressed (GEO study)

Genes (303):
ACAA2, ADAM9, ADH5, AFAP1L2, AHR, AKIRIN1, AKR1A1, ALDH1A1, ALDH2, ALDH3A1, ALDOA, ANAPC13, ANP32B, ANXA3, ANXA5, ANXA8, APLP1, AQP1, ARHGEF5, ATP1B1, ATP5F1E, ATP5MK, ATP5PB, ATP5PF, ATP6AP1,
ATP6AP2, ATP6V1A, B4GALT1, BACE2, BCAP31, BEX3, BGN, BICC1, BNC1, BRD2, BSCL2, BSG, C3, CCDC80, CCND1, CCNG1, CD200, CDON, CEBPB, CFH, CHCHD2, CISD1, CLIC4, COBLL1, COL3A1,
COL4A2, COL4A5, COL5A2, COL6A1, COL6A2, COX19, COX5A, COX6A1, COX6B1, COX7A2, CPT1A, CRIP1, CRIP2, CRTAP, CSTB, CTSD, CTSH, CTSZ, CYB5A, CYBA, CYSTM1, DAP, DBI, DCBLD2, DCN,
DNAJB9, DSTN, DYNLT3, ENDOD1, ESD, ESYT2, EXOSC9, EZR, F11R, FADS1, FAM234A, FBLN2, FGF18, FIS1, FOS, FXYD3, GABARAPL1, GADD45A, GAS5, GAS6, GCLC, GJA1, GLRX5, GM2A, GNG10,
GNG12, GPC4, GPM6A, GPX4, GSN, GSPT1, GSTA3, GSTA4, GSTM2, GSTM5, GSTP1, GTF2B, H2AC25, H2AZ1, H2BC4, HACD4, HACL2, HPRT1, HSPA1A, HSPA1B, HTRA1, IFI27, IFRD1, IGF1, IGFBP7,
IL5, INF2, ITPRIPL2, KANK1, KLF4, KLF9, KRT19, LAMP2, LAMTOR3, LAPTM4B, LDHA, LGALS3, LOX, LPL, LRATD2, LRRN4, LSM4, MALAT1, MAP2K1, MAPK13, MAT2B, MCL1, MCTS1, MDH2, ME1,
METTL9, MGST1, MICOS10, MID1IP1, MKNK2, MMADHC, MMP3, MORF4L2, MOXD1, MRFAP1, MSLN, MT1A, MT2A, MUC16, MYRF, NDUFA1, NDUFA13, NDUFA2, NDUFA8, NDUFB11, NDUFB7, NDUFC1, NDUFS5, NDUFS8, NFE2L2,
NHERF1, NOP10, NPC2, NUPR1, ODC1, OLR1, OMD, OSTM1, P3H4, PACSIN2, PCOLCE, PDHA1, PDPN, PGAM1, PGD, PGK1, PGRMC1, PHF10, PIEZO1, PIGQ, PIR, PKM, PLIN2, PLOD2, PMAIP1,
PMEPA1, PNP, POLR2G, POLR2L, PPIB, PPL, PRDX1, PRDX5, PRG4, PRSS12, PSMA4, PSMA5, PSMA7, PSMB4, PSMD14, PTGIS, PTGS1, PTTG1, QDPR, RAB9A, RARS1, RBBP7, RBM20, RBM3, RBMS1,
RBP1, RDH10, REEP5, RHPN2, RNF128, RNF187, RNH1, ROMO1, RPL11, RPL14, RPL34, RPL36A, RPL36AL, RPLP0, RPS27L, RPS7, RPS8, RSPO1, S100A10, S100A16, S100A4, S100A6, SAMSN1, SARAF, SAT1,
SCAP, SDC4, SELENOM, SERPINB2, SERPINE1, SLC16A1, SLC25A5, SLC39A8, SLC44A2, SLC48A1, SLC66A3, SLIRP, SMDT1, SMPD3, SNHG8, SPARC, SPNS2, SPP1, SSR3, STK10, STX7, TCEAL9, TDRP, TEC, TFCP2L1,
THBD, TIMP1, TIMP3, TINAGL1, TM4SF1, TMA7, TMEM147, TMEM160, TMEM176A, TMEM176B, TMEM45A, TMEM98, TSPAN8, TUFT1, UGT1A10, UPK1B, UPK3B, UQCR11, UQCRH, VBP1, VCP, VGLL3, VTI1B, XPNPEP1, YPEL2,
ZC2HC1A, ZMAT3, ZNHIT6
